Gene set: Fluvoxamine_HS-578T
Species: Homo sapiens
Database: Harmonizome dataset Tahoe Therapeutics Tahoe 100M Perturbation Atlas
Description: Fluvoxamine perturbation in HS-578T cell line (Tahoe Therapeutics)
Set type: drug perturbation
Association: gene-drug perturbation associations by differential expression of gene following drug perturbation
Measurement: gene expression by RNA-seq

Increased expression (100):
- IGFBP3 (insulin like growth factor binding protein 3)
- FN1 (fibronectin 1)
- NDRG1 (N-myc downstream regulated 1)
- SERPINE1 (serpin family E member 1)
- COL6A3 (collagen type VI alpha 3 chain)
- LOXL2 (lysyl oxidase like 2)
- PLEC (plectin)
- VIM (vimentin)
- TMSB10 (thymosin beta 10)
- GAPDH (glyceraldehyde-3-phosphate dehydrogenase)
- MT2A (metallothionein 2A)
- EEF2 (eukaryotic translation elongation factor 2)
- FLNA (filamin A)
- COL1A1 (collagen type I alpha 1 chain)
- SMAD3 (SMAD family member 3)
- TPM4 (tropomyosin 4)
- FTL (ferritin light chain)
- TIMP3 (TIMP metallopeptidase inhibitor 3)
- CALR (calreticulin)
- COL5A1 (collagen type V alpha 1 chain)
- SLC6A6 (solute carrier family 6 member 6)
- LOC112694756 (uncharaterized LOC112694756)
- RPL35A (ribosomal protein L35a)
- ITGA5 (integrin subunit alpha 5)
- SH3BGRL3 (SH3 domain binding glutamate rich protein like 3)
- RPL3 (ribosomal protein L3)
- ATP13A3 (ATPase 13A3)
- CXCL8 (C-X-C motif chemokine ligand 8)
- RACK1 (receptor for activated C kinase 1)
- TUBB (tubulin beta class I)
- MYH9 (myosin heavy chain 9)
- FTH1 (ferritin heavy chain 1)
- SHB (SH2 domain containing adaptor protein B)
- RPS19 (ribosomal protein S19)
- CYB5R3 (cytochrome b5 reductase 3)
- NAV1 (neuron navigator 1)
- KLF7 (KLF transcription factor 7)
- F3 (coagulation factor III, tissue factor)
- GANAB (glucosidase II alpha subunit)
- CABIN1 (calcineurin binding protein 1)
- LGALS1 (galectin 1)
- TAPBP (TAP binding protein)
- AP2M1 (adaptor related protein complex 2 subunit mu 1)
- FAM20C (FAM20C golgi associated secretory pathway kinase)
- ENO1 (enolase 1)
- PAPPA (pappalysin 1)
- DDOST (dolichyl-diphosphooligosaccharide--protein glycosyltransferase non-catalytic subunit)
- RPL23 (ribosomal protein L23)
- ITPR3 (inositol 1,4,5-trisphosphate receptor type 3)
- CEMIP (cell migration inducing hyaluronidase 1)
- PABPC1 (poly(A) binding protein cytoplasmic 1)
- CAP1 (cyclase associated actin cytoskeleton regulatory protein 1)
- PTPRF (protein tyrosine phosphatase receptor type F)
- TRIO (trio Rho guanine nucleotide exchange factor)
- TPI1 (triosephosphate isomerase 1)
- HLA-A (major histocompatibility complex, class I, A)
- TNIP1 (TNFAIP3 interacting protein 1)
- INHBA (inhibin subunit beta A)
- LDHA (lactate dehydrogenase A)
- PKM (pyruvate kinase M1/2)
- SREBF2 (sterol regulatory element binding transcription factor 2)
- ITGA3 (integrin subunit alpha 3)
- SRRM2 (serine/arginine repetitive matrix 2)
- DPYSL3 (dihydropyrimidinase like 3)
- CSF1 (colony stimulating factor 1)
- ADAM12 (ADAM metallopeptidase domain 12)
- HLA-C (major histocompatibility complex, class I, C)
- TIMP1 (TIMP metallopeptidase inhibitor 1)
- ARRDC3 (arrestin domain containing 3)
- EGR1 (early growth response 1)
- COL4A1 (collagen type IV alpha 1 chain)
- RPS4X (ribosomal protein S4 X-linked)
- IFITM3 (interferon induced transmembrane protein 3)
- KAZN (kazrin, periplakin interacting protein)
- COL6A2 (collagen type VI alpha 2 chain)
- DDIT4 (DNA damage inducible transcript 4)
- NME2 (NME/NM23 nucleoside diphosphate kinase 2)
- ZMIZ1 (zinc finger MIZ-type containing 1)
- GRB10 (growth factor receptor bound protein 10)
- PFKP (phosphofructokinase, platelet)
- RPS14 (ribosomal protein S14)
- PRELID2 (PRELI domain containing 2)
- AXL (AXL receptor tyrosine kinase)
- FOSL1 (FOS like 1, AP-1 transcription factor subunit)
- PLOD1 (procollagen-lysine,2-oxoglutarate 5-dioxygenase 1)
- RPL8 (ribosomal protein L8)
- ECE1 (endothelin converting enzyme 1)
- ARFGAP1 (ARF GTPase activating protein 1)
- TNS1 (tensin 1)
- NCOR2 (nuclear receptor corepressor 2)
- OAZ1 (ornithine decarboxylase antizyme 1)
- RPL30 (ribosomal protein L30)
- ARHGDIA (Rho GDP dissociation inhibitor alpha)
- MTSS1 (MTSS I-BAR domain containing 1)
- PLXNB2 (plexin B2)
- ACTG1 (actin gamma 1)
- MRPS6 (mitochondrial ribosomal protein S6)
- LMNA (lamin A/C)
- NIBAN2 (niban apoptosis regulator 2)
- BHLHE40 (basic helix-loop-helix family member e40)

Decreased expression (100):
- HSP90B1 (heat shock protein 90 beta family member 1)
- PLOD2 (procollagen-lysine,2-oxoglutarate 5-dioxygenase 2)
- CANX (calnexin)
- CDH13 (cadherin 13)
- ITGA2 (integrin subunit alpha 2)
- IL6ST (interleukin 6 cytokine family signal transducer)
- NKAIN3 (sodium/potassium transporting ATPase interacting 3)
- SPOCK1 (SPARC (osteonectin), cwcv and kazal like domains proteoglycan 1)
- SPAG9 (sperm associated antigen 9)
- RPS2 (ribosomal protein S2)
- CADM1 (cell adhesion molecule 1)
- GOLGB1 (golgin B1)
- NAMPT (nicotinamide phosphoribosyltransferase)
- ZSWIM6 (zinc finger SWIM-type containing 6)
- GOLGA4 (golgin A4)
- ALCAM (activated leukocyte cell adhesion molecule)
- ASPH (aspartate beta-hydroxylase)
- NPM1 (nucleophosmin 1)
- HSPA5 (heat shock protein family A (Hsp70) member 5)
- DST (dystonin)
- FNDC3B (fibronectin type III domain containing 3B)
- PSD3 (pleckstrin and Sec7 domain containing 3)
- DCBLD2 (discoidin, CUB and LCCL domain containing 2)
- STAT1 (signal transducer and activator of transcription 1)
- HMGA2 (high mobility group AT-hook 2)
- TTC3 (tetratricopeptide repeat domain 3)
- BNIP3L (BCL2 interacting protein 3 like)
- NR3C1 (nuclear receptor subfamily 3 group C member 1)
- IARS1 (isoleucyl-tRNA synthetase 1)
- GBE1 (1,4-alpha-glucan branching enzyme 1)
- TRPS1 (transcriptional repressor GATA binding 1)
- TMF1 (TATA element modulatory factor 1)
- EXT1 (exostosin glycosyltransferase 1)
- SLC38A2 (solute carrier family 38 member 2)
- TRAM1 (translocation associated membrane protein 1)
- LOX (lysyl oxidase)
- ANKHD1 (ankyrin repeat and KH domain containing 1)
- CLTC (clathrin heavy chain)
- ZFAND3 (zinc finger AN1-type containing 3)
- ERRFI1 (ERBB receptor feedback inhibitor 1)
- PICALM (phosphatidylinositol binding clathrin assembly protein)
- RAB2A (RAB2A, member RAS oncogene family)
- WWTR1 (WW domain containing transcription regulator 1)
- PDIA5 (protein disulfide isomerase family A member 5)
- FNIP1 (folliculin interacting protein 1)
- MTDH (metadherin)
- ZC3HAV1 (zinc finger CCCH-type containing, antiviral 1)
- USP34 (ubiquitin specific peptidase 34)
- LAMC1 (laminin subunit gamma 1)
- HIVEP2 (HIVEP zinc finger 2)
- ARFGEF1 (ARF guanine nucleotide exchange factor 1)
- RBM39 (RNA binding motif protein 39)
- PTK2 (protein tyrosine kinase 2)
- RYBP (RING1 and YY1 binding protein)
- ZCCHC7 (zinc finger CCHC-type containing 7)
- ASCC3 (activating signal cointegrator 1 complex subunit 3)
- MAP4 (microtubule associated protein 4)
- TARS1 (threonyl-tRNA synthetase 1)
- KMT2E (lysine methyltransferase 2E (inactive))
- ATM (ATM serine/threonine kinase)
- YWHAZ (tyrosine 3-monooxygenase/tryptophan 5-monooxygenase activation protein zeta)
- QKI (QKI, KH domain containing RNA binding)
- CTNNA1 (catenin alpha 1)
- NIPBL (NIPBL cohesin loading factor)
- NABP1 (nucleic acid binding protein 1)
- SP100 (SP100 nuclear body protein)
- SLC4A7 (solute carrier family 4 member 7)
- FBN1 (fibrillin 1)
- EIF4G2 (eukaryotic translation initiation factor 4 gamma 2)
- CDK13 (cyclin dependent kinase 13)
- SAMD9 (sterile alpha motif domain containing 9)
- NAP1L1 (nucleosome assembly protein 1 like 1)
- SEC24D (SEC24 homolog D, COPII component)
- SQSTM1 (sequestosome 1)
- UBE2E2 (ubiquitin conjugating enzyme E2 E2)
- AGO3 (argonaute RISC catalytic component 3)
- RAD21 (RAD21 cohesin complex component)
- CALM2 (calmodulin 2)
- TSC22D2 (TSC22 domain family member 2)
- RLF (RLF zinc finger)
- LTBP1 (latent transforming growth factor beta binding protein 1)
- IFIT3 (interferon induced protein with tetratricopeptide repeats 3)
- RND3 (Rho family GTPase 3)
- TTC17 (tetratricopeptide repeat domain 17)
- APP (amyloid beta precursor protein)
- MACF1 (microtubule actin crosslinking factor 1)
- PARP14 (poly(ADP-ribose) polymerase family member 14)
- RBMS3 (RNA binding motif single stranded interacting protein 3)
- SEC24A (SEC24 homolog A, COPII component)
- PPP6R3 (protein phosphatase 6 regulatory subunit 3)
- ZBTB38 (zinc finger and BTB domain containing 38)
- C6orf62 (chromosome 6 open reading frame 62)
- COPB1 (coat protein complex I subunit beta 1)
- EIF4G3 (eukaryotic translation initiation factor 4 gamma 3)
- PUM2 (pumilio RNA binding family member 2)
- ZFPM2 (zinc finger protein, FOG family member 2)
- SPTBN1 (spectrin beta, non-erythrocytic 1)
- AFF3 (ALF transcription elongation factor 3)
- AFF4 (ALF transcription elongation factor 4)
- RBFOX2 (RNA binding fox-1 homolog 2)
